Gene set: tamoxifen GDS3105 mcf7:100
Species: Homo sapiens
Database: Enrichr library MCF7 Perturbations from GEO
Study: GDS3105
Set type: genes differentially expressed in MCF7 cells after a perturbation
Resource: http://www.ncbi.nlm.nih.gov/geo/

Up-regulated or higher (230):
AARS1, ABCA12, ABHD14A, ADAMTS16, AGR2, AK4, AKR1C3, ALDH3B2, ALDOC, AMHR2, AMN1, ARMCX1, ARSA, ASNS, ASS1, ATF4, ATXN2, BCDIN3D, BEX2, BHLHE40, BLNK, BNIP3, BNIP3L, BOD1, C14orf132,
CAPNS2, CBS, CCNB1IP1, CCNG2, CD63, CDKN2A-AS1, CDRT4, CEBPB, CELSR2, CHAC1, CITED2, COL4A5, COX7A2L, CUEDC1, CUTA, CYSTM1, DDIT3, DDIT4, DENND5A, DEPTOR, DHCR7, DKFZP586I1420, DKK1, DMTF1, DSP,
EFNA3, EGR1, EIF4EBP1, ENO2, EPB41L4A-AS1, ERLN, FAM117A, FAM13B, FAM219A, FAM21D, FAR2P2, FBXL8, FDFT1, FOS, FTL, GABARAP, GABBR1, GDF15, GLB1, GLRX, GNPDA1, GOLGA6L5P, GOLT1A, GPRC6A, GRN,
H2AC19, H2BC21, H3C10, H3C2, HAGHL, HERPUD1, HLA-B, HLA-C, HMGCR, HMGCS1, HOGA1, HSD17B14, IARS1, IDI1, IER3, IGF2R, INPP4B, INSIG1, JUND, KIAA1958, KIFC2, KREMEN2, KRT10-AS1, KRT80, LAMTOR3,
LHFPL4, LINC00028, LINC00685, LINC01000, LINC01002, LINC01003, LOC100134040, LOC100506728, LOC100506748, LOC101927526, LOC285074, LONP1, LONRF2, LPIN1, LRBA, LRFN1, LRGUK, LSS, MAGED1, MAP1LC3B, MBD6, MPPED2, MSI2, MSMO1, MUC5B,
MVD, MXI1, NCR3LG1, NDRG1, NEAT1, NEU1, NHERF1, NIBAN1, NINL, NPC2, NUAK1, NUCB2, NUPR1, OR10H3, OR2S2, ORAI3, OSCP1, OTUD3, PAM, PCK2, PDK1, PFKFB3, PGPEP1, PHGDH, PIK3R3,
PIM3, PLD3, PLPP6, PLPP7, PNRC1, POTEM, PRDX5, PRPF38B, PRR15, PSAP, QPRT, R3HDM2, RAB24, RAB26, RAB29, RAB43, RABAC1, RAPGEFL1, RASD1, RFX5, RHOQ, RHPN2, RRAGD, S100A14, S100P,
SARS1, SASH1, SESN2, SGCG, SHMT2, SLC26A2, SLC2A10, SLC38A2, SLC3A2, SLC41A1, SLC6A14, SLC7A11, SLC7A5, SLITRK6, SMIM29, SMPD2, SNHG8, SNORA65, SQLE, STAC3, STARD4, STC2, STRADB, SYNE4, SYTL1,
TBC1D17, TFF3, TIMP1, TM7SF2, TMC4, TMEM260, TOGARAM1, TP53INP1, TPP1, TRAPPC6A, TSPOAP1-AS1, TSPYL2, TTC3, TUBA1A, UAP1L1, USP32P2, VEGFA, VLDLR, VLDLR-AS1, WASHC2C, WBP2, WDR11, WDR93, WIPI1, YPEL5,
ZFAND1, ZNF211, ZNF322, ZNF488, ZNF687

Down-regulated or lower (370):
ABCE1 ABCG1 ABCG2 ACD ACOT4 ACP2 ACTL6A ALYREF ANKRD39 ANLN ANP32E APLP1 ARHGDIA ASF1B ASPM ATAD2 B3GALNT1 BAX BCL2L12 BCS1L BIRC5 BLMH BLOC1S2 BOLA1 BRCC3
BRINP3 BRIP1 BUB1B C1QBP C9orf40 CBR3 CCDC137 CCDC6 CCDC74B CCNA2 CCNB1 CCNE2 CD163L1 CDC20 CDC45 CDC6 CDC7 CDCA3 CDCA5 CDCA7L CDK1 CDKN2C CDKN3 CDT1 CEBPZOS
CENPE CENPK CENPM CENPN CENPS CENPU CENPW CEP55 CEP78 CHAC2 CHCHD1 CHRAC1 CHRNA5 CIAO2A CKAP2L CKLF CKS1B CMC1 CPT2 CTPS1 CTR9 CYB5R4 DBF4 DCK DCLRE1B
DDIAS DEGS1 DEK DEPDC1 DERA DHFR DHTKD1 DHX9 DLGAP5 DNAJC9 DNMT1 DONSON DRC12 DSCC1 DSN1 DTL DYNC2I2 DYNLL2 DYNLT2B E2F7 E2F8 EBAG9 EBNA1BP2 EFCAB11 EID2
EP300-AS1 EPR1 EPS8 ERCC6L ERLIN1 ESPL1 EXO1 EZH2 FAIM FANCG FANCI FASTKD3 FASTKD5 FBXO5 FEN1 FIGNL1 FIRRM FKBP5 FLJ34521 FN3KRP FRAT2 FUNDC1 G3BP2 GEMIN6 GGH
GINS1 GINS3 GMNN GNL2 GTF2E1 GTF2I H2BC12 H2BC12L H2BC6 H2BC7 H2BC9 HACD2 HAT1 HAUS1 HELLS HENMT1 HIRA HJURP HMMR HRAS HSPA2 HSPA4L HSPH1 HYLS1 IARS2
IL17B IMPA2 INTS13 ITGB3BP KCNS3 KCTD3 KIF11 KIF14 KIF15 KIF18A KIF20A KIF22 KIF2C KIF4A KIFBP KITLG KNL1 KNSTRN LIG1 LMNB1 LMNB2 LOC100190986 LOC100287411 LOC100310756 LOC100505497
LOC100505937 LOC100506847 LOC101927021 LOC150776 LOC151484 LOC285422 LOC81691 LYAR MAD2L1 MANSC1 MARCKS MASTL MCM10 MCM2 MCM3 MCM4 MCM5 MCM7 MCUB MELK MEN1 METTL1 MGME1 MIS18A MKI67
MLKL MND1 MORC4 MRPL1 MRPL11 MRPL2 MRTO4 MSH2 MT-CO1 MT-CO3 MTHFD1 MYCBP NABP2 NCAPD2 NCAPG NCAPG2 NCAPH NDC1 NDC80 NECAB1 NEK2 NOP58 NRM NTAN1 NUDT1
NUDT15 NUF2 NUP107 NUP37 NUP85 NUSAP1 NXT2 ODC1 OIP5 ORC1 ORC6 OXNAD1 PARP2 PAXX PBK PCDHB5 PCLAF PCNA PEA15 PHF5A PIMREG PKMYT1 PLIN3 PLK1 POLA1
POLE2 POLE3 PPIL1 PPM1K PPP3R1 PRAG1 PRC1 PRIM1 PRIMA1 PRPF4 PRPS2 PRRT2 PSMC6 PSMG1 PSRC1 PYCR3 PYY2 RACGAP1 RAD21 RAD51AP1 RAD54B RAP2C RBBP8 RFC2 RFC3
RFC4 RFC5 RFWD3 RHNO1 RMI1 RNASEH2A ROGDI RPA2 RRM1 RRM2 RUMY4 SAC3D1 SACK1D SCAMP4 SCOC SETP4 SGO2 SHCBP1 SKP2 SLBP SLC16A6 SLC39A7 SLC51B SLC61A1 SLX4IP
SMC2 SMC3 SMC4 SNRNP25 SPAG5 SPATA31C2 SPC24 SPC25 SPDL1 SPIN4 STK39 STT3A SUCLA2 SUV39H1 SVIP SYNC TACC3 TAF12 TBC1D10B TCERG1 TCF19 TDP2 TEX30 TFAP2C THAP10
TIPIN TK1 TMEM135 TMEM191A TMEM203 TMEM270 TMEM38B TMOD3 TMPO TMPO-AS1 TOP2A TOPBP1 TPM3 TPX2 TREX2 TRIM59 TRIP13 TRMT10C TRMT2B TSEN34 TSLIG1 TTK TUBB2A TUBG1 TYMS
UBE2T UBR7 UHRF1 UNG UPK2 UQCC3 USP1 VRK1 VTA1 YWHAE YWHAQ ZCCHC9 ZFYVE21 ZNF367 ZNF600 ZNF823 ZNF861P ZW10 ZWILCH ZWINT
